Organism: Homo sapiens
Source: Enrichr library LINCS L1000 Chem Pert Consensus Sigs
Set type: genes differentially expressed after treatment with a drug or compound
Resource: https://maayanlab.cloud/sigcom-lincs/#/Download

Up-regulated or higher (249):
AACS, ACACA, ACAT2, ACLY, ACSL3, ADGRE5, ADM, AGR2, AK4, AKR7A2, AKR7A3, ALAS1, ALDH1A2, ALDOA, ALDOC, AMIGO2, ANGPT1, APBB2, ATXN1, BACE2, BARD1, BHLHE40, BMP4, BNIP3, BNIP3L,
BTG1, CA9, CBLB, CCL2, CCNE2, CCNG2, CCR2, CD200, CD36, CD44, CD52, CD55, CDK14, CDK19, CES1, CETN2, CHST11, CHST2, CIAO3, CMTM6, CNTN1, COL9A2, CSF2RB, CSRP2, CXCL5,
CYP51A1, CYTIP, DACH1, DBI, DDIT4, DDR1, DHCR24, DHCR7, DHDDS, DIPK1A, DNAJB2, DPYSL2, DPYSL3, DUSP3, DUSP5, DUSP6, EBP, EDEM1, EGLN1, EGLN3, ELOVL5, ELOVL6, EMP3, ENO1, ENO2,
ERG28, ERO1A, EVI2A, EZR, FABP7, FADS1, FADS2, FAM3C, FAM50A, FASN, FDFT1, FDPS, FIS1, FST, G6PD, GAPDH, GATA6, GBE1, GEM, GJA1, GNAI1, GNG11, GOLT1B, GPM6B, GPNMB,
GPRC5B, GPX3, HILPDA, HK2, HMGCR, HMGCS1, HPGD, HPRT1, HSD11B1, HSD17B7, HSPA6, HTRA1, ID4, IDI1, IFNGR1, IGFBP2, IL13RA1, IL2RG, INHBA, INPP4B, INSIG1, INSIG2, ITFG1, ITGA4, JMJD6,
JUND, KDM3A, LAMA3, LAMC2, LBH, LDLR, LIPG, LPIN1, LSS, LUM, MAGEA3, ME1, MEF2C, MEIS1, MICAL2, MLPH, MMP1, MMP12, MNAT1, MREG, MSMO1, MSRA, MVD, MXI1, MXRA7,
MYB, MYH10, NAMPT, NARF, NCALD, NCF2, NDRG1, NPC1, NR3C1, NRN1, NSDHL, NTRK2, NUAK1, P4HA1, P4HA2, PANK3, PCK1, PDGFC, PDK1, PEA15, PEG10, PFKFB3, PFKL, PFKP, PGD,
PGK1, PGM1, PHLDA2, PKM, PKP4, PLOD2, PLPP3, PNMA2, PNPLA3, QPCT, QPRT, RAB20, RAB40B, RARRES2, RBPJ, RDH11, RPS5, RRAGD, SC5D, SCARB1, SCD, SEC61G, SERPINA1, SERPINE2, SIRT3,
SLC12A2, SLC25A1, SLC2A1, SLC2A3, SLC2A6, SLC38A1, SLCO4A1, SLIT2, SMYD2, SMYD3, SOCS2, SPARC, SPP1, SPRED2, SQLE, SREBF2, SRGN, STC1, STK10, STK39, SULT1C2, TFRC, THBS2, TLR4, TMEM135,
TMEM41B, TMEM45A, TMEM97, TNFAIP3, TNIP1, TPI1, TRIB2, TRIB3, TSPAN8, TUBA1A, TUBA4A, TULP3, TYRP1, VEGFA, VEGFC, VLDLR, VNN1, WDR45B, WFS1, WIPI1, WSB2, ZNF274, ZNF395, ZSCAN18

Down-regulated or lower (243):
EHBP1 RPS6KA2 CA11 MT1M UCP2 ZNF83 DYNLT3 CDK7 NLGN4X KLF2 GOLGA8H PMAIP1 CEACAM6 AIMP2 MANSC1 PTPN13 SERPINA5 TOB1 PRRC2C REXO2 FOS IFI27 PLSCR4 LYZ KRT13
BEX3 SELENBP1 CRISP3 GRIA2 NQO2 NPM3 CIRBP ACTG2 CDH3 DKK1 ARNT2 SLC16A4 LITAF FRZB HBB SPRR2B CEBPZ COL3A1 SPON2 ECM1 IGSF3 S100P MINDY1 REEP1 CPVL
JUN MXRA5 SLC7A5 MYBL1 INSR GPRC5A SERPINB4 PCCB MEST TRAPPC3 SLC1A4 UBA1 SLC3A2 ALOX5 KRT16 AXL LMO3 MSR1 CYP4B1 ACAA1 LTF ABCA1 RBKS ADIRF HSD17B6
RAD17 SYNC CCR7 MAPK6 CD93 NFKBIA CCP110 LRP2 ZMYM2 ABAT ENTPD3 MPZL2 BCL6 DPAGT1 SNAP25 SYNGR2 GALC ID1 JPT1 ENDOD1 PRPF4 MOCOS MS4A6A FAM120A PCSK5
FCGBP USP9X DUSP1 F13A1 HIBCH TAGLN AQP3 CD163 F3 PFN2 PDGFD DST CA3 ANXA1 VWF ACOX2 CDH6 PPP2R3C HERC5 MRPS30 PLCD1 SLC34A2 CHL1 PLS3 SERPINB9
KLF6 DCLK1 WASF1 EREG GAP43 MTRR CDKN2C SLC19A2 ENPEP KRT23 SPATA20 BAZ1A RUNX3 ATP1A1 ALDH1A3 MAP2K5 ABCG2 SERPINB3 MT1E DSG3 NPDC1 OLFM1 MSL1 PRR15L ASPA
PKIG HMOX1 SLC35G2 AHCYL2 SPRR3 CUTC SOX11 EIF5B TMEM267 TPD52L1 SLC4A4 CRABP1 SERPINE1 ERLIN1 TKTL1 ZBTB10 PNISR RHOBTB3 CD58 TOPORS MX2 EIF2S3 SELENOP COL14A1 MAOA
DDX21 SERPINB5 AQP1 SERPINF1 KLF4 KRT17 CCL18 KAZN ARPP19 EFEMP1 ADRB2 IER3 STRN3 CLCA4 SDAD1 TCN1 RET CRABP2 TIPARP PITX1 S100A12 PCK2 ZFP36 IGFBP6 CXCL14
PODXL PBX1 ZNF532 PDCD4 MDFIC CNTNAP1 FHL2 RNASE1 CCN1 CNR1 PSD3 ASS1 MNDA CXCL12 FOSB FOLR2 ZNF529 SORBS3 DMD OLFML2A THBD CCDC88A TGFBR3 ELOVL2 TMPRSS11D
PFKM RAD51C EGR1 FCGR3B NR2F2 GALNT3 SCG2 KRT7 RRS1 CXCL6 DAPK1 TRPM4 HEATR1 S100A10 NME5 PGAM1 HSPA5 PAN2

Gene set: BAFILOMYCIN-A1
